# epivincamine-4500

Organism: Homo sapiens
Source: Harmonizome dataset CMAP Signatures of Differentially Expressed Genes for Small Molecules
Set type: small molecule perturbation
Association: gene-small molecule associations by differential expression of gene following small molecule perturbation
Measurement: gene expression by microarray

Increased expression (98):
ABCC3 AMFR AMIGO2 ANGPTL2 ANGPTL4 APAF1 APOE ARSD ASIC4 ATP6V0A1 BMP6 CABP1 CCN1 CD22 CD68 CDK13 CEACAM3 CEP41 COL7A1 CSF1 CYP3A5 DSTYK ELAC2 ESRRG ETS1
FBXW4P1 FKRP FZR1 GADD45B GNL3L GPATCH4 GPRC5B HCG9 HOMER3 IL6ST IMPG2 KANSL1L KANSL3 KCTD14 KIAA0319L KRT4 LATS1 LEFTY1 MICAL2 MRPL41 MYH14 NOCT OR1G1 PDE4DIP PFKFB2
PLA2G6 PMS2P3 POM121L2 PRLH PTGDR2 PTPRU PVR QPCTL RALGPS2 RASGRF1 RGS7 RND1 RNF125 RPL35A SEC14L4 SIRPB1 SIT1 SKIL SLC4A7 SLC5A2 SLC7A8 SLCO1B1 SNAPC1 SNAPC4 SNRNP200
SPN SPOCK2 SRF SRRT SULT4A1 SYT13 TCL6 TFAP2C TGFB2 TMPRSS15 TNN TREM1 TSPOAP1 TUT4 UGCG USP22 VGLL1 VPS37A WDR62 WTAP ZHX3 ZNF225 ZNF652

Decreased expression (98):
ACBD4, ANKRD13C-DT, APBB1, ARHGAP45, ASPSCR1, ATP6V1G2, B3GNT4, BCL11B, C14orf93, CBX7, CCNO, CD70, CDHR2, CDKL3, CEP295, CIDEC, CLN3, CNNM4, CRY2, CTC1, CTSK, DTX2, ERN2, EYA4, FAM204A,
FAM50B, FBXO2, FKBP10, GAL3ST4, GAREM1, GEMIN8, GLS2, GNG4, GRAMD1B, GRAMD1C, GRB7, GUCY1B2, H1-0, H2AC18, H4C4, H4C5, HDAC7, IL33, IRF2BP1, KCNS1, LIPG, LMNB1, LOC257152, LPAR3, MACF1,
METTL16, MX1, MXRA8, MYO1D, MYO1F, NAA80, NBEAL2, NECAP2, NMNAT2, OGDH, OR7E156P, PCDHA9, PCOLCE, PDE8B, PER3, PLD2, PLEKHO1, POLL, PRKAR2B, RAB3A, RGP1, RGS17, RNF19A, SGK2, SLC16A10,
SLC39A7, SLC5A5, SMR3A, STAG3L1, STARD3, STON1, STRN, SYT17, TAB1, TAGLN3, TGFB3, TH, TMEM8B, UAP1L1, VEGFB, WDR91, XRCC1, ZBTB22, ZC3H12A, ZNF165, ZNF205, ZNF358, ZNF480
